# Crispr Non-Canonical Nucleosome Baf GSE129846 1

Organism: Mus musculus
Source: Enrichr library RNAseq Automatic GEO Signatures Mouse
Set type: genes differentially expressed between conditions of a GEO RNA-seq study

Up-regulated or higher (250):
Chchd4, Ybx1, Tmco4, Egr2, Gtf2e1, Adgrl1, Rrp12, Tsr1, Shmt2, Tube1, Myb, Rfc3, Ybx3, Tars1, Ydjc, Gstcd, Abhd17c, Mt1, Atp5f1b, Jagn1, Cks1b, Slc9b2, Pa2g4, Ccdc85c, Akap6,
Dtd1, Sumo3, Prpf31, Uhrf1, Slc16a10, Ssrp1, Iars1, Dnmt3b, Phgdh, Lta, Gnl3, C1qbp, Mrto4, RP23-220F20.2, Spp1, Mrpl23, Ppan, Slc44a1, Fdx2, Npr3, Polr3h, Pno1, Nle1, Slc4a11, Slc43a3,
Tbc1d19, Pes1, Eef1g, Mmachc, Tipin, Polr3e, Gstm4, Irf8, Mrps10, Nup43, Perp, Slc39a8, Fam81a, Gcat, Tomm40, Cdr2, Cep290, Ehd2, Marchf8, Hmbs, Gpn1, Mettl13, Cenpv, Med9, Ruvbl1,
Ctps1, Nolc1, Ran, Plagl1, Uty, Rbbp7, Coa8, Tada2a, Abraxas1, Eif4a-ps4, Suclg2, Ilf2, Wdr75, Eef2k, Cct3, Tsen2, Atad3a, Slc5a3, Npepl1, Gsto1, Dkc1, Smyd5, Rcc2, Pus7, Smyd2,
Hspa9, Mcm2, Ddx39a, Ifrd2, Mthfd1, Fam98b, Mlh1, Nars1, Ppa1, Asns, Cdk5rap1, Pus1, Nek6, Slc3a2, Gar1, Timeless, Ptges2, Tnfrsf8, Sgk1, Chd1l, Rcl1, Parp1, Nutf2-ps1, Agap1, Gcsh,
Recql4, Phb1, Slc29a1, Nup85, Thg1l, Prickle1, Angptl2, Tspan3, Zc3h12c, Atic, Ddx1, Nob1, Abcb6, Cdc45, Slc7a5, Impdh2, Fh1, Dnaja3, Ldhb, Fus, Lars1, Dut, Wdr11, Lmnb2, Kdm5d,
Prmt1, Zfp422, Coq7, Them6, Odc1, Dusp9, Enoph1, Qtrt2, Ptk2, R3hcc1, Aars1, Col18a1, Ints4, Sdad1, Mrpl17, Ltv1, Bag5, Phactr2, Dtl, BC055324, Tsr2, Slc19a1, Muc13, Mrps18b, Setd6,
Akap1, Bmyc, Pabpc4, Mcm5, Eprs1, Xkr5, Tnfsf11, Mcm10, Mars1, Nop56, Dnph1, Ryk, Osbpl1a, Eno2, Yars1, Cdca7l, Trip13, Cyc1, Nol11, Gtf2h4, Cdca7, Adsl, Zdhhc6, Mcm3, Pold2,
Ncs1, Dhrs4, Clpb, Coq2, Noc2l, Ppip5k1, Bcat1, Nsun2, Mcm7, Srm, Timm10, Shmt1, Lmnb1, Ipo5, Fam98a, Gga2, Ung, Ezh2, Lig1, Zwilch, Cinp, Pdcd11, Hspd1, Pfn2, Psat1,
Rgs16, Nme1, Hirip3, Las1l, Tk1, Wdr12, Rrs1, Bcl7a, Fmnl3, Zfp783, U2af1, Dph7, Ddx3y, Polr1h, Eif2b3, Ramp1, Prmt7, Cenpm, Slc25a5, Umps, Orc1, Eif4e, Egr1, Mt2, Nat10

Down-regulated or lower (250):
4930523C07Rik, AB124611, Abcg1, Abcg3, Acss1, Actr3b, Adamtsl4, Adgrg5, AIM1, Ano8, Apbb1, Arap3, Arid4b, Atf7ip, Atp10d, Atp8b4, Atxn1, Axin2, B3gnt5, B3gnt7, Baiap3, Batf3, BC094916, Bcl2l11, Bmf,
Btg2, Ca5b, Cables1, Cacna1b, Cacna1c, Cacna1i, Cacnb1, Camk2b, Cblb, Ccpg1, Ccr2, Ccr3, Cd101, Cd1d1, Cd244a, Cd7, Cd79b, Cd8b1, Chil5, Clec12a, Cmpk2, Crebrf, Crtam, Cyp2s1, Cyria,
Dcun1d3, Dipk1a, Ecm1, Eif2ak2, Epsti1, Etfbkmt, Evl, F2, Fam20a, Fbxo32, Fcer1g, Fgd2, Filip1l, Fli1, Frmd5, Gbp11, Gbp2b, Gbp4, Gbp7, Gbp8, Gbp9, Glb1, Gldc, Gm10233, GM10718,
GM10719, GM10800, GM10801, Gm11346, Gm12185, Gm13722, Gm26992, Gna15, Gpld1, Gpr137b, Gpr155, Grb7, Gstt1, Gzma, Gzmc, Gzmd, Gzme, Gzmf, Gzmg, Gzmk, H2-T24, Hmgb1-ps8, Ifi203, Ifi206, Ifi208,
Ifi209, Ifi213, Ifih1, Ifit1bl1, Ifitm1, Ighd, Igsf23, Impdh2-ps, Irak2, Irf2, Irf7, Irgm2, Itga1, Itgam, Itgb3, Jaml, Kdm5b, Klf11, Klf2, Klrb1c, Klrc2, Klrd1, Klre1, Klri2, Klrk1,
Lax1, Lgals3, Lgals3bp, Lgmn, Ly6c1, Ly6c2, Lyn, Lzts2, Maml2, Man1c1, Map3k5, Marveld2, Matn2, Mndal, Ms4a6c, Mturn, Mylip, Napsa, Nedd4l, Nhsl2, Nod1, Nrbp2, Nsd3, Nsg2, Nxpe3,
Oas1a, Oas1b, Oas2, Oas3, Osbpl5, Osbpl9, P2ry14, Pde2a, Pde3b, Ggt1, Pgpep1l, Phf21b, Pim2, Plac8, Pld4, Plekha6, Plekhg3, Plxdc1, Ppp1r2-ps2, Ppp1r3f, Prkcq, Prr5, Psme2b, Ptgir, Ptk6,
Pygm, Qprt, Rab4a, Rab6b, Rarg, Rasgrp2, Rbpms, Resf1, Rgs8, Rigi, Rin3, Ripor2, Rnasel, Rnf144a, RP24-560O24.2, Rtp4, Samhd1, Selenop, Sla, Sh2d1a, Sh2d3c, Sh3tc1, Sike1, Slc15a2, Slc28a2b,
Slc39a4, Slc4a4, Slc7a7, Slco4a1, Slfn5, Slfn8, Smad5, Smim24, Socs3, Sp140l2, St6gal1, St8sia6, Stat4, Stk38, Susd2, Syngr3, Tbc1d30, Tbxa2r, Tcf7, Tcp11l2, Tent5a, Themis2, Tm6sf2, Tmem229b, Tmem37,
Tmem63a, Tmem71, Tmprss13, Tmprss6, Tnfrsf23, Tnfrsf26, Trim12a, Trim21, Tspan2, Txnip, Ube2h, Ube2l6, Ugcg, Usp18, Usp28, Vav3, Vmn2r96, Vps37b, Xaf1, Ypel3, Zbtb42, Zfp318, Zfp395, Zfp467, Zhx2

Study: GSE129846
